KDR.PDGFRB CPC002 HCC515 6H:BRD-K60487568-001-01-3:10
Homo sapiens, KEA3, L1000FWD kinase drug targets library

Content: genes that change under drugs that target the kinase (L1000)

Genes (440):
ABCA8, ABCC3, ABCG2, ABI1, ACOT9, ACSL5, ADCY1, ADGRG6, ADM, ADRB2, AKAP8, ALB, ALCAM, ALDH1A2, ALDH4A1, ALOX5, ANXA10, ANXA3, AOC1, APOB, APOH, APOO, AQP1, AQP9, ARHGEF3,
ARRB2, ASPH, ASPM, ASRGL1, ASS1, ATP2B4, ATP5MC3, ATP5ME, ATP5PO, ATP6V0D1, AUTS2, BAD, BASP1, BCR, BEX4, BLNK, BMP6, BRD2, BZW2, C1S, CA1, CA2, CAMK2N1, CAMKK2, CAPN2,
CAST, CAV1, CAVIN1, CCL19, CCNG2, CD14, CD163, CD24, CD72, CDCA4, CEACAM6, CEBPD, CENPE, CEP55, CFB, CHEK1, CHI3L1, CHST15, CIAO3, CKLF, CLDN18, CLDN7, CLIC3, CLPTM1, CLU,
CNR1, COG2, COL1A2, COL3A1, COL5A2, COX6A1, CP, CPE, CRYAB, CRYBG1, CSF3R, CSRP2, CST3, CX3CR1, CXCL10, CXCL9, CYB5A, CYFIP1, CYFIP2, CYP1B1, CYTIP, DAP, DARS1, DBI, DCAF16,
DCN, DDX21, DEFB1, DEGS1, DENND1B, DGKD, DKK3, DLK1, DPEP1, DPP8, DPYSL2, DTX4, DUSP1, EDNRB, EFEMP1, EFNB2, EIF4B, EIF5, ELOVL2, EMCN, EMP1, EPCAM, EPS8, ERBB2, ESR1,
EYA2, F12, F13A1, F2RL1, FABP1, FAM107A, FAS, FBLN5, FCN1, FGG, FKBP1A, FKBP4, FLRT3, FMO1, FN1, FOLR1, FOS, FOXO1, FPGS, FRMD4B, FRZB, FUT8, FYN, G0S2, GAA,
GABBR2, GABRE, GALNT3, GAP43, GARS1, GC, GGCT, GGH, GJA1, GKN1, GLUL, GPM6B, GPR37, GPRC5A, GPX1, GPX3, GRB7, GREB1, GRINA, GSDME, GSN, GSTA4, GULP1, H1-0, H1-2,
H2AC6, H2AZ2, H4C3, HAL, HBEGF, HES1, HK2, HMBOX1, HMMR, HOXB2, HPGD, HSD17B2, HSPA1A, HSPB8, ICAM1, ID1, ID4, IDH1, IFI30, IGFBP1, IGFBP2, IGFBP3, IGFBP4, IGHD, IGHM,
IGKC, IGKV1-5, IGKV3-20, IGKV4-1, IGL, IGLJ3, IGLV3-19, IL13RA1, IL1R1, IL7, INA, INHBB, IRS1, IRS2, ITGA6, JCHAIN, KCNN4, KDELR3, KDM4B, KHDRBS3, KIF20A, KLF5, KLK10, KLK11, KLK5,
KLK8, KMO, KRT8, LAGE3, LEPROTL1, LGALS3, LGALS3BP, LGALS4, LILRB1, LMO3, LYPLA1, MAD2L1, MAF, MAN1A1, MAN2A1, MAOA, MAP2K4, MARCKS, MATN2, MDK, ME2, MECOM, MELK, MITF, MLPH,
MMD, MMP1, MMP7, MMP9, MNAT1, MPST, MS4A1, MT1X, MTMR9, MUC5AC, MXI1, MYCBP2, MYH10, MYO1B, NAMPT, NAV2, NCOA2, NFATC3, NFIB, NNMT, NOTCH2, NPTX2, NRGN, NRIP1, NRN1,
NTS, NUDCD3, NUPR1, OLFML2A, PACSIN2, PALLD, PAN2, PARVB, PAX5, PCK2, PCYOX1L, PDE4B, PDGFC, PDGFD, PDIA6, PGC, PGD, PHACTR2, PIGB, PLA2G2A, PLEKHB1, PLK2, PLOD2, PLP1, PLXNB2,
PNMA2, PNPLA4, PRKCSH, PRNP, PSAP, PSAT1, PSD3, PSMD10, PSMF1, PTPN11, PTPRN2, PTPRO, PUDP, RAB11FIP1, RAB38, RAB4A, RAD51AP1, RAD51C, RAP2A, RARRES1, RARRES2, RB1CC1, RBP1, RCAN1, RCN1,
RCOR3, REEP5, REG3A, RGS1, RHOF, RIOK3, RIPOR2, RNF19B, ROBO1, RRAS2, RTN1, RUBCNL, S100A10, S100A2, S100A8, SAP30, SCGB2A1, SELENBP1, SEMA6A, SEPTIN10, SEPTIN6, SERPINA1, SERPINA3, SFN, SGK1,
SH3BGRL3, SLC38A1, SLC39A6, SLC4A1, SLC7A7, SLIT2, SLPI, SNRPD2, SOD2, SON, SOSTDC1, SOX11, SOX17, SOX4, SPARC, SPINT2, SPOCK1, SPON1, SPON2, SPRR1A, SPRR3, SPRY2, SRD5A1, SRSF1, ST6GALNAC2,
STAT1, STK10, STMN1, STMN2, SWAP70, TACC1, TARBP1, TARS1, TBPL1, TCL1A, TCN1, TENT4A, TENT5C, TFAP2B, TFF2, TGFB1, TGFBI, TGFBR3, THBS2, TIAM1, TIMP3, TKT, TMED2, TMEM176A, TMEM176B,
TMEM87A, TMEM97, TNC, TNFRSF11B, TNIP1, TNNT1, TOP2A, TP53BP2, TP53I3, TPPP3, TRA2A, TRIO, TSC22D1, TSPAN1, TSPAN8, TTR, TUBB2A, TUBB2B, TXNIP, TXNL4B, TYRP1, UBE2A, UBE2D1, UBE2N, UGDH,
USP3, VAMP3, VAMP8, VCAN, VEGFA, VPS35, WBP2, WEE1, WFDC1, WWTR1, ZBTB18, ZFP36L2, ZNF292, ZNF652, ZYX
